Organism: Homo sapiens
Source: Harmonizome dataset Tahoe Therapeutics Tahoe 100M Perturbation Atlas
Set type: drug perturbation
Association: gene-drug perturbation associations by differential expression of gene following drug perturbation
Measurement: gene expression by RNA-seq

Increased expression (100):
GAPDH, AKAP12, PDE4D, HSPA5, MCL1, ITPR2, VCL, THSD4, HMGA2, VIM, HERC4, PITPNC1, SEMA3C, AHNAK, IMMP2L, TANC2, SCD, WWOX, PDLIM5, NCOA7, CSGALNACT1, OSMR, INTS6, GNAS, HSP90AA1,
GNB1, PRELID2, PDE10A, EML4, FMNL2, PRKDC, TMSB10, RNF213, EEF2, IGF1R, FNDC3B, ZSWIM6, KCNMA1, AEBP2, ACTG1, WWTR1, EXOC4, SMAD3, WNT2B, BICD1, HOMER1, TRA2A, EIF4G3, TAS2R14, VMP1,
TPM2, GBE1, ITGB1, TRMT11, RIMS2, PMEPA1, ATG7, RPS4X, TPM4, GRAMD1B, KRT18, NTSR1, MBD5, MCTP1, TRIM59, LPP, RAD51B, HSPD1, RAB7A, TPT1, ATXN1, PRH1, TFPI, SHANK2, DENND1A,
PHLDB2, PTPRN2, PLEC, NT5E, ERO1A, ASAP1, FLNA, LOC102724023, RYR3, DENND5B, H1-0, DIAPH2, MAP3K20, NEK10, FOS, AFF3, TLN1, DDIT3, NPAS2, TMEM131, PARP14, STC1, ITSN1, CAPZB, MAP7

Decreased expression (100):
- TFPI2 (tissue factor pathway inhibitor 2)
- KTN1 (kinectin 1)
- SLC2A3 (solute carrier family 2 member 3)
- RTN4 (reticulon 4)
- TXNRD1 (thioredoxin reductase 1)
- NIPBL (NIPBL cohesin loading factor)
- RPS2 (ribosomal protein S2)
- NPM1 (nucleophosmin 1)
- XPO1 (exportin 1)
- KDM2A (lysine demethylase 2A)
- RB1CC1 (RB1 inducible coiled-coil 1)
- RPS3 (ribosomal protein S3)
- MKI67 (marker of proliferation Ki-67)
- GOLGA4 (golgin A4)
- EEF1A1 (eukaryotic translation elongation factor 1 alpha 1)
- CALM2 (calmodulin 2)
- PCBP2 (poly(rC) binding protein 2)
- RUSC2 (RUN and SH3 domain containing 2)
- RPS12 (ribosomal protein S12)
- CLTC (clathrin heavy chain)
- WNK1 (WNK lysine deficient protein kinase 1)
- WDPCP (WD repeat containing planar cell polarity effector)
- RPL26 (ribosomal protein L26)
- PRKRIP1 (PRKR interacting protein 1)
- PPP2R5E (protein phosphatase 2 regulatory subunit B'epsilon)
- IGF2BP3 (insulin like growth factor 2 mRNA binding protein 3)
- RAB6A (RAB6A, member RAS oncogene family)
- PPME1 (protein phosphatase methylesterase 1)
- TOP2A (DNA topoisomerase II alpha)
- SET (SET nuclear proto-oncogene)
- TPI1 (triosephosphate isomerase 1)
- RPL37 (ribosomal protein L37)
- AVL9 (AVL9 cell migration associated)
- RPL37A (ribosomal protein L37a)
- TAB2 (TGF-beta activated kinase 1 (MAP3K7) binding protein 2)
- PHIP (PHIP subunit of CUL4-Ring ligase complex)
- MNAT1 (MNAT1 component of CDK activating kinase)
- RPL3 (ribosomal protein L3)
- ARID2 (AT-rich interaction domain 2)
- SRSF11 (serine and arginine rich splicing factor 11)
- NAMPT (nicotinamide phosphoribosyltransferase)
- CENPF (centromere protein F)
- KPNA4 (karyopherin subunit alpha 4)
- ADAM17 (ADAM metallopeptidase domain 17)
- GPHN (gephyrin)
- RPL38 (ribosomal protein L38)
- ERRFI1 (ERBB receptor feedback inhibitor 1)
- PCNX1 (pecanex 1)
- ZNF292 (zinc finger protein 292)
- ZNF638 (zinc finger protein 638)
- TPM3 (tropomyosin 3)
- RASA2 (RAS p21 protein activator 2)
- PDIA6 (protein disulfide isomerase family A member 6)
- RECQL (RecQ like helicase)
- KIF5B (kinesin family member 5B)
- PIP5K1A (phosphatidylinositol-4-phosphate 5-kinase type 1 alpha)
- UBE2D3 (ubiquitin conjugating enzyme E2 D3)
- CAPZA1 (capping actin protein of muscle Z-line subunit alpha 1)
- MARCHF4 (membrane associated ring-CH-type finger 4)
- RPS29 (ribosomal protein S29)
- ETS1 (ETS proto-oncogene 1, transcription factor)
- SMC4 (structural maintenance of chromosomes 4)
- PABPC1 (poly(A) binding protein cytoplasmic 1)
- NOP58 (NOP58 ribonucleoprotein)
- KDM3A (lysine demethylase 3A)
- DLGAP5 (DLG associated protein 5)
- ANKRD12 (ankyrin repeat domain 12)
- ANO6 (anoctamin 6)
- SRPK1 (SRSF protein kinase 1)
- GATAD2B (GATA zinc finger domain containing 2B)
- NCAPD2 (non-SMC condensin I complex subunit D2)
- ZFC3H1 (zinc finger C3H1-type containing)
- CRIM1 (cysteine rich transmembrane BMP regulator 1)
- NUP153 (nucleoporin 153)
- PNN (pinin, desmosome associated protein)
- RPS6 (ribosomal protein S6)
- YBX3 (Y-box binding protein 3)
- PLCB4 (phospholipase C beta 4)
- RPS18 (ribosomal protein S18)
- KDM7A (lysine demethylase 7A)
- ACTR2 (actin related protein 2)
- MAPK1IP1L (mitogen-activated protein kinase 1 interacting protein 1 like)
- LUC7L2 (LUC7 like 2, pre-mRNA splicing factor)
- MED13L (mediator complex subunit 13L)
- EPN2 (epsin 2)
- ZNF654 (zinc finger protein 654)
- OSBPL8 (oxysterol binding protein like 8)
- MMP12 (matrix metallopeptidase 12)
- TMEM165 (transmembrane protein 165)
- ROCK2 (Rho associated coiled-coil containing protein kinase 2)
- CEP192 (centrosomal protein 192)
- RPS10 (ribosomal protein S10)
- PPP3R1 (protein phosphatase 3 regulatory subunit B, alpha)
- TAX1BP1 (Tax1 binding protein 1)
- GOLT1B (golgi transport 1B)
- ADAM9 (ADAM metallopeptidase domain 9)
- AFF4 (ALF transcription elongation factor 4)
- BRWD3 (bromodomain and WD repeat domain containing 3)
- BBX (BBX high mobility group box domain containing)
- CSNK1A1 (casein kinase 1 alpha 1)

Gene set: Sodium Salicylate_NCI-H23
Sodium Salicylate perturbation in NCI-H23 cell line (Tahoe Therapeutics)
